Organism: Mus musculus
Source: Enrichr library HDSigDB Mouse 2021
Set type: gene signatures collected for Huntington's disease research
Resource: https://www.hdinhd.org/

Genes (50):
- Rtn4rl2 (reticulon 4 receptor-like 2)
- Adcy1 (adenylate cyclase 1)
- Fbxl16 (F-box and leucine-rich repeat protein 16)
- Arfgap1 (ARF GTPase activating protein 1)
- Rapgef1 (Rap guanine nucleotide exchange factor (GEF) 1)
- Sptbn4 (spectrin beta, non-erythrocytic 4)
- Sulf2 (sulfatase 2)
- Tmem50b (transmembrane protein 50B)
- Dipk1b (divergent protein kinase domain 1B)
- Ubald2 (UBA-like domain containing 2)
- Vps54 (VPS54 GARP complex subunit)
- Tnrc6a (trinucleotide repeat containing 6a)
- Ap2a1 (adaptor-related protein complex 2, alpha 1 subunit)
- Tmem165 (transmembrane protein 165)
- Agap3 (ArfGAP with GTPase domain, ankyrin repeat and PH domain 3)
- Hid1 (HID1 domain containing)
- Sh3glb2 (SH3-domain GRB2-like endophilin B2)
- Tmem121 (transmembrane protein 121)
- Tmem43 (transmembrane protein 43)
- Clhc1 (clathrin heavy chain linker domain containing 1)
- Ttll3 (tubulin tyrosine ligase-like family, member 3)
- Ptpn5 (protein tyrosine phosphatase, non-receptor type 5)
- Dnajc27 (DnaJ heat shock protein family (Hsp40) member C27)
- Cln8 (CLN8 transmembrane ER and ERGIC protein)
- Sav1 (salvador family WW domain containing 1)
- Rhbdd2 (rhomboid domain containing 2)
- Flywch1 (FLYWCH-type zinc finger 1)
- Nadsyn1 (NAD synthetase 1)
- Clip3 (CAP-GLY domain containing linker protein 3)
- Rbm17 (RNA binding motif protein 17)
- Abtb1 (ankyrin repeat and BTB domain containing 1)
- Ttyh3 (tweety family member 3)
- Stox2 (storkhead box 2)
- Ddi2 (DNA-damage inducible protein 2)
- Prokr2 (prokineticin receptor 2)
- Parvg (parvin, gamma)
- Nxpe3 (neurexophilin and PC-esterase domain family, member 3)
- Kif26a (kinesin family member 26A)
- Kifc2 (kinesin family member C2)
- Kmt2e (lysine (K)-specific methyltransferase 2E)
- Spg7 (SPG7, paraplegin matrix AAA peptidase subunit)
- Pwwp3a (PWWP domain containing 3A, DNA repair factor)
- Lrrc4b (leucine rich repeat containing 4B)
- Scn8a (sodium channel, voltage-gated, type VIII, alpha)
- Usp30 (ubiquitin specific peptidase 30)
- Poldip2 (polymerase (DNA-directed), delta interacting protein 2)
- Zdhhc5 (zinc finger, DHHC domain containing 5)
- Selenoo (selenoprotein O)
- Tango2 (transport and golgi organization 2)
- Gclm (glutamate-cysteine ligase, modifier subunit)

Set: Genes Down-Regulated In HD Grade 0 Markers In Human Frontal Lobe BA4 (HG-U133B) GSE3790
Study: GSE3790
